Organism: Mus musculus
Source: Enrichr library HDSigDB Mouse 2021
Set type: gene signatures collected for Huntington's disease research
Resource: https://www.hdinhd.org/

Genes (82):
Actb, Actg1, Aldoa, Aldoc, Anxa5, Ap2a1, Ap2a2, Ap2b1, Ap2m1, Arf1, Arpc4, Atp1a1, Atp1a2, Atp1a3, Atp1b1, Atp6v0a1, Atp6v0d1, Atp6v1b1, Atp6v1b2, Atp6v1c1, Atp6v1d, Atp6v1e1, Atp6v1g2, Camk2a, Cltc,
Cntn1, Dnm1, Dpysl2, Eno1b, Gapdhrt2, Gnao1, Gnb1, Gnb2, Hpcal1, Hspa8, Ina, Ldha, Nefl, Nefm, Nptn, Nsf, Pfkm, Pkm, Ppia, Rab11a, Rab11b, Rab14, Rab1a, Rab1b, Rab2b,
Rab3a, Rab3b, Rab3c, Rac1, Rph3a, Septin2, Septin5, Septin7, Slc30a3, Sptan1, Sptbn1, Stx1b, Stxbp1, Sv2a, Sv2b, Syn1, Syn2, Syp, Syt1, Syt2, Tuba1a, Tuba1b, Tuba1c, Tubb2a, Tubb2b,
Tubb3, Tubb4a, Tubb4b, Vamp2, Vdac1, Vsnl1, Ywhae

Gene set: Synaptic Vesicle Protein Composition PMID16269012
Study: PMID:16269012
